Gene list: CPC006 CORL23 6H-ct-200783-10.0
Species: Homo sapiens
Database: Enrichr library LINCS L1000 Chem Pert
Set type: genes differentially expressed after treatment with a drug or compound
Resource: https://clue.io/

Up-regulated or higher (92):
ADCYAP1 ADGRG1 AFTPH AHCYL2 ALDOB AMZ2 ANKRD36BP2 AP2S1 ARHGAP35 ARL6IP4 BBX BIRC5 BRAP BSPRY BUB1 CAB39 CACNA1F CBL CCL25 CEP97 CES2 CFH CIZ1 CLN3 CLTA
CNTN1 CR2 CYP4F2 CYP51A1 DCTN5 DICER1 DPM2 DTL EDA2R EIF3H ELAC2 EVL FN1 FOXC2 GOLGB1 HEG1 HLA-C HNF4G HSP90B1 HSPH1 IGFBP1 IGFBP2 IGHM INVS KLHL21
KLK3 LAP3 LYRM1 MAPKAPK5-AS1 MELK MNAT1 MTF2 NFIB NPEPL1 NR0B1 NR0B2 NREP OXSR1 PHGDH PKLR PLCB3 PLXNA1 PMS2P5 POLD4 PTK2B PTPRJ QTGAL RASA1 REG1CP RGS5
RITA1 RNF34 RPA1 RREB1 SHTN1 SIKE1 SMC1A SOX11 SPPL2B TFDP1 UBE2C UBQLN2 WASHC3 WNT7A WSB2 ZNF586 ZSCAN5A

Down-regulated or lower (73):
AAMDC ACAA2 ACSBG1 ADAM17 ADRB2 ALPG AMACR ANGPT2 ANPEP ARID4B ARMH3 ASAH1 ATN1 ATP2B1 AURKA BAIAP3 BAZ2A BECN1 BHLHE40 CACNA1D CALM1 CCL5 CCND1 CD63 CDK10
CELSR2 CEP57 CLOCK CMKLR1 COPZ1 CTAGE11P DBP DEFB1 DHX38 DICER1 DTX2 DUSP6 ECEL1 EHMT1 EIF3G EPHA3 EXOC2 FDFT1 GABBR2 GNAT1 GNPAT H2BC8 H4C4 HCN2 HTR5A
IGF2BP2 IPO9 KCNJ12 KCNK15 L1CAM L1TD1 LPGAT1 MYO1F NOX1 PARM1 PDE4DIP POP4 PPP2R5D PTPN21 RAC2 SLF2 TALDO1 TANC2 TAPBPL TMEM106C TSPAN3 ZNF783 ZNHIT2
